Organism: Homo sapiens
Source: Enrichr library LINCS L1000 Chem Pert
Set type: genes differentially expressed after treatment with a drug or compound
Resource: https://clue.io/

Up-regulated or higher (4):
HUS1 IFT81 NRXN2 XK

Down-regulated or lower (5):
- CCL5 (C-C motif chemokine ligand 5)
- EHMT1 (euchromatic histone lysine methyltransferase 1)
- FAM120A (family with sequence similarity 120 member A)
- PIGB (phosphatidylinositol glycan anchor biosynthesis class B)
- RUVBL1 (RuvB like AAA ATPase 1)

Gene list: CPC020 A375 6H-metaproterenol-10.0
